Organism: Homo sapiens
Source: Harmonizome dataset CMAP Signatures of Differentially Expressed Genes for Small Molecules
Set type: small molecule perturbation
Association: gene-small molecule associations by differential expression of gene following small molecule perturbation
Measurement: gene expression by microarray

Increased expression (98):
ALDH4A1, ANGPTL2, ANKRD6, ANPEP, APOM, AQP3, ARNT, BICDL1, BTD, C5, CABYR, CACNG1, CAVIN1, CD302, CDC42EP2, CFLAR, CHM, CLEC11A, CSF1, CTDP1, CXCR4, DST, DVL3, ECE1, ESR1,
EVA1B, FH, FLOT1, GAB1, GLYR1, GM2A, GNG7, GSDMB, GSPT1, HIPK2, LILRB3, LRP2, LRRC41, MAP4, MBD2, MCF2L, MIA2, MIIP, MPP2, MRNIP, MRTFA, MTAP, MVK, MYH14, NAAA,
NF2, NOX1, NPIPB3, NRP2, NRSN2, NUP62CL, OGFOD2, PBXIP1, PCNX1, PDCD6, PIM1, PPIL2, PRDX2, PSG9, PTGDS, PTPN21, QTRT1, RABGAP1L, RANBP1, RANBP3, RARA, RIPOR1, RNFT2, RPL10, RRP1,
RYR2, SCN1B, SIRT3, SLC12A4, SLC12A5, SLC6A9, SPN, SRF, TGFBR1, TINF2, TK2, TOP3A, TP53I11, TREX1, TRPM4, VEGFB, VPS13B, WDR25, WLS, ZBTB14, ZNF236, ZNF747, ZNF770

Decreased expression (98):
- ATF7IP2 (activating transcription factor 7 interacting protein 2)
- DNM1 (dynamin 1)
- MCOLN3 (mucolipin TRP cation channel 3)
- SUN2 (Sad1 and UNC84 domain containing 2)
- STAG3L4 (STAG3 cohesin complex component like 4 (pseudogene))
- GNAZ (G protein subunit alpha z)
- DCAF17 (DDB1 and CUL4 associated factor 17)
- SNAPC2 (small nuclear RNA activating complex polypeptide 2)
- PTDSS2 (phosphatidylserine synthase 2)
- SOX3 (SRY-box transcription factor 3)
- FAM53B (family with sequence similarity 53 member B)
- NDRG4 (NDRG family member 4)
- ZNF35 (zinc finger protein 35)
- KDM7A (lysine demethylase 7A)
- WDCP (WD repeat and coiled coil containing)
- NBEAL2 (neurobeachin like 2)
- GADD45G (growth arrest and DNA damage inducible gamma)
- TAF1A (TATA-box binding protein associated factor, RNA polymerase I subunit A)
- TMUB2 (transmembrane and ubiquitin like domain containing 2)
- HDAC11 (histone deacetylase 11)
- DNAJA4 (DnaJ heat shock protein family (Hsp40) member A4)
- KYAT1 (kynurenine aminotransferase 1)
- PTTG3P (pituitary tumor-transforming 3, pseudogene)
- PPP3R1 (protein phosphatase 3 regulatory subunit B, alpha)
- FER (FER tyrosine kinase)
- HMOX1 (heme oxygenase 1)
- RABL6 (RAB, member RAS oncogene family like 6)
- TRAPPC14 (trafficking protein particle complex subunit 14)
- BCL9 (BCL9 transcription coactivator)
- MEIS2 (Meis homeobox 2)
- EMSY (EMSY transcriptional repressor, BRCA2 interacting)
- VEGFC (vascular endothelial growth factor C)
- GPX2 (glutathione peroxidase 2)
- CISH (cytokine inducible SH2 containing protein)
- MINDY3 (MINDY lysine 48 deubiquitinase 3)
- FBXO31 (F-box protein 31)
- SPSB1 (splA/ryanodine receptor domain and SOCS box containing 1)
- TMPRSS3 (transmembrane serine protease 3)
- PTCD2 (pentatricopeptide repeat domain 2)
- H4C6 (H4 clustered histone 6)
- EEF2KMT (eukaryotic elongation factor 2 lysine methyltransferase)
- AP1S1 (adaptor related protein complex 1 subunit sigma 1)
- N4BP3 (NEDD4 binding protein 3)
- ITGA5 (integrin subunit alpha 5)
- FAM184A (family with sequence similarity 184 member A)
- DMTN (dematin actin binding protein)
- STARD13 (StAR related lipid transfer domain containing 13)
- MBNL3 (muscleblind like splicing regulator 3)
- EFNA3 (ephrin A3)
- TAB1 (TGF-beta activated kinase 1 (MAP3K7) binding protein 1)
- COQ8A (coenzyme Q8A)
- RASA2 (RAS p21 protein activator 2)
- HIRA (histone cell cycle regulator)
- PCDHB3 (protocadherin beta 3)
- SMG9 (SMG9 nonsense mediated mRNA decay factor)
- CIDEC (cell death inducing DFFA like effector c)
- NDE1 (nudE neurodevelopment protein 1)
- TMEM209 (transmembrane protein 209)
- PROS1 (protein S)
- USB1 (U6 snRNA biogenesis phosphodiesterase 1)
- ARHGEF5 (Rho guanine nucleotide exchange factor 5)
- PGP (phosphoglycolate phosphatase)
- ZNF254 (zinc finger protein 254)
- ZNF16 (zinc finger protein 16)
- C14orf132 (chromosome 14 open reading frame 132)
- P2RY6 (pyrimidinergic receptor P2Y6)
- ZNF212 (zinc finger protein 212)
- GNB1L (G protein subunit beta 1 like)
- C1orf115 (chromosome 1 open reading frame 115)
- PKN1 (protein kinase N1)
- ZNF286A (zinc finger protein 286A)
- RNASEL (ribonuclease L)
- SETD1B (SET domain containing 1B, histone lysine methyltransferase)
- DACH1 (dachshund family transcription factor 1)
- RCOR3 (REST corepressor 3)
- MYO1F (myosin IF)
- KCNF1 (potassium voltage-gated channel modifier subfamily F member 1)
- JRKL (JRK like)
- MFSD12 (major facilitator superfamily domain containing 12)
- MXD3 (MAX dimerization protein 3)
- ZNF701 (zinc finger protein 701)
- ZNF668 (zinc finger protein 668)
- LSM14B (LSM family member 14B)
- MVD (mevalonate diphosphate decarboxylase)
- CENPQ (centromere protein Q)
- GNL3LP1 (G protein nucleolar 3 like pseudogene 1)
- MCOLN1 (mucolipin TRP cation channel 1)
- ZNF778 (zinc finger protein 778)
- SAMHD1 (SAM and HD domain containing deoxynucleoside triphosphate triphosphohydrolase 1)
- DNMT3A (DNA methyltransferase 3 alpha)
- EDAR (ectodysplasin A receptor)
- EFNA4 (ephrin A4)
- IL15RA (interleukin 15 receptor subunit alpha)
- PARD6A (par-6 family cell polarity regulator alpha)
- CASP3 (caspase 3)
- ABHD4 (abhydrolase domain containing 4, N-acyl phospholipase B)
- VGF (VGF nerve growth factor inducible)
- HPN (hepsin)

Gene set: ioxaglic acid-7470
